Set: BRD-K25737009_-666_HEPG2_6.0_h_40.0_um
Species: Homo sapiens
Database: Harmonizome dataset LINCS L1000 CMAP Signatures of Differentially Expressed Genes for Small Molecules
Set type: small molecule perturbation
Association: gene-small molecule associations by differential expression of gene following small molecule perturbation
Measurement: gene expression by L1000 assay

Increased expression (49):
CD44 ZIC1 JUN CCL2 BACE2 PERP HSPH1 ANPEP TGFB1I1 SFRP4 GADD45B CNOT4 SEMA3C PAN2 H2BC5 ICAM1 HERPUD1 IGLL1 PRTN3 S100A9 H1-2 TMEM158 PBX3 ZNF91 NOTCH1
HSPA6 TMPRSS3 CHI3L1 GUSBP11 CRABP1 LEF1 PDLIM3 SRGN S100A8 BRD4 BGN PAPSS2 RND3 ATF3 PIK3CA ALDOB 1060P11.3 TMEM176B PTGER4 TPBG PRRC2C CADM1 AUTS2 EGR1

Decreased expression (31):
- ARL6IP1 (ARL6 interacting reticulophagy regulator 1)
- AURKB (aurora kinase B)
- BIRC5 (baculoviral IAP repeat containing 5)
- CKB (creatine kinase B)
- CORO1C (coronin 1C)
- CPS1 (carbamoyl-phosphate synthase 1)
- CXCL14 (C-X-C motif chemokine ligand 14)
- DDX21 (DExD-box helicase 21)
- DHCR24 (24-dehydrocholesterol reductase)
- DHRS2 (dehydrogenase/reductase 2)
- EIF6 (eukaryotic translation initiation factor 6)
- FADS1 (fatty acid desaturase 1)
- FGG (fibrinogen gamma chain)
- GPX1 (glutathione peroxidase 1)
- GPX3 (glutathione peroxidase 3)
- HAT1 (histone acetyltransferase 1)
- HOPX (HOP homeobox)
- MAP4K4 (mitogen-activated protein kinase kinase kinase kinase 4)
- MAPK13 (mitogen-activated protein kinase 13)
- MAPKAPK3 (MAPK activated protein kinase 3)
- NCOA4 (nuclear receptor coactivator 4)
- PPIF (peptidylprolyl isomerase F)
- RAB5IF (RAB5 interacting factor)
- SERPINB9 (serpin family B member 9)
- SORD (sorbitol dehydrogenase)
- TF (transferrin)
- TFPI (tissue factor pathway inhibitor)
- TGFBI (transforming growth factor beta induced)
- TGFBR2 (transforming growth factor beta receptor 2)
- TLCD3A (TLC domain containing 3A)
- UQCC1 (ubiquinol-cytochrome c reductase complex assembly factor 1)
